Organism: Homo sapiens
Source: Enrichr library LINCS L1000 Chem Pert
Set type: genes differentially expressed after treatment with a drug or compound
Resource: https://clue.io/

Up-regulated or higher (18):
CCNA2, VCAM1, CLEC4A, LYRM1, ODR4, DYRK2, H2BC4, TP53BP1, ZNF821, BCL7C, ZNF91, CAPN1, ACADL, GTF2H3, TAF1A, EGFR, RAD50, B9D2

Down-regulated or lower (22):
ACAA2, AKAP13, ALOX5, BSPRY, BZW1, CHMP6, CNOT4, CUL9, DCUN1D4, EED, FKBP4, HADHA, HNRNPL, ID4, ITGB4, LDAH, LOC220594, MTMR1, NR0B1, NR0B2, PAFAH1B3, ZNF148

Gene list: CPC014 VCAP 6H-a-1065-10.0
